Organism: Homo sapiens
Source: Enrichr library LINCS L1000 Chem Pert
Set type: genes differentially expressed after treatment with a drug or compound
Resource: https://clue.io/

Up-regulated or higher (46):
HLF ZNF821 HCG26 PRDM4 ANKRA2 SLC26A1 CPNE6 TMT1A DCAF11 NTRK2 CBX8 HLTF CCHCR1 CCKBR RAB27A NR4A3 JMJD7 CDC45 ARMH3 HAB1 COLGALT2 CREB3L1 NR4A2 APOC4 PELO
HEBP1 LOC145678 ATP2C2 PTMA WWOX OPRM1 MBNL2 ARMC1 ATP2B2 LAMB4 RREB1 AKAP9 NSUN6 AK1 NR0B1 CCDC59 HEMK1 ISL1 ASH1L TRIB1 UBE2C

Down-regulated or lower (68):
ABCB8 ADK AMDHD2 AP3S2 APOC1 AQP7 ARHGAP25 ARMC8 ASB1 ASIC2 ATP6V0C BAD BTN3A1 CALB2 CCDC33 CD163 CD6 CD84 CDC25B CDC42EP4 CHP2 COL4A3 COMT COQ8A CREBBP
CROCC CTSG CTSK CUL9 DAXX DEFB1 EGFR EIF2B3 FAM149B1 FCER1G FDFT1 FKBP4 FOXF1 G3BP1 GATA2 HIP1R HROB HTATSF1 IFNA2 IL4R IQGAP1 KAT6A KLHL21 MAPKAPK2 NPC1
NPRL2 NUP62 NUP93 PCM1 PHKG2 PPP2R5B PSMD10 RAC2 RPN1 SKA1 SKIC2 SMNDC1 STAT1 STAT5B TBXA2R TFDP1 TMCO1 VAT1

Gene set: CPC004 HT29 6H-aristolochic acid-10.0
